# GSE171572_5_v_2_tp53_human

Organism: Homo sapiens
Source: Harmonizome dataset RummaGEO Gene Perturbation Signatures
Set type: gene perturbation
Association: gene-gene perturbation associations by differential expression of genes across RNA-seq samples from NCBI GEO
Measurement: gene expression by RNA-seq

mcf10a wt mock untreated cell line catalog # atcc crl 10317 (mammary gland breast epithelium) vs mcf10a p53 ko mmc tp53 ( / ) 0.5 mm methyl methanesulfonate 3 hours cell line catalog # sigma aldrich (catalog clls1045) cells (RummaGEO, )

Increased expression (1255):
AAR2 ABCA10 ABCC2 ABHD5 ABL2 ABTB2 ADAM19 ADAMTS6 ADAMTSL4 ADD2 ADGRB1 ADGRG1 ADM2 ADNP2 ADPRM ADRA1B ADRA2C ADTRP AFDN AFF2 AFF4 AGO2 AGPAT2 AGPAT5 AHR
AIRIM AKIRIN1 AKIRIN2 AKNAD1 AKR1C1 AKR1C2 ALG10B ALKBH1 AMMECR1L AMTN ANKLE2 ANKRD11 ANKRD30B ANKRD53 ANO1 ANXA1 AOC1 AOC2 AP3M2 AP4E1 AP5Z1 APCDD1L ARF6 ARHGAP25 ARHGAP32
ARHGAP39 ARHGAP6 ARHGEF2 ARHGEF5 ARID3B ARID5A ARID5B ARIH2 ARL14EPL ARL5B ARL8A ARL8B ARMC1 ARMC5 ARPC5L ARTN ASAH1 ASAP1 ASB1 ASH2L ASPG ASPH ATAD2 ATF4 ATG101
ATG12 ATP13A2 ATP6V1B2 ATP6V1C1 ATP6V1G1 ATP6V1H ATXN1 ATXN1L ATXN7 AUTS2 AWAT2 AXIN1 AZIN1 AZIN2 B3GNT5 BAG5 BAIAP2L2 BAMBI BCAN BCL10 BCL2L10 BDP1 BFAR BHLHE40 BICDL2
BIN3 BLOC1S5 BLZF1 BMP1 BNIP3L BOD1 BOD1L1 BOP1 BPHL BPNT2 BRD1 BRD2 BRF2 BRIP1 BROX BTG1 BTN2A1 C10orf88 C19orf12 C1GALT1 C1orf198 C1orf54 C1orf74 C3orf52 C3orf62
C5orf24 C6orf89 C8orf33 C8orf76 C9orf40 C9orf85 CAPN11 CATSPERD CBLL1 CBX4 CCAR2 CCDC106 CCDC174 CCDC186 CCDC33 CCDC71L CCDC85B CCDC93 CCL20 CCN2 CCNA1 CCNE2 CCNT1 CCNT2 CCPG1
CD109 CD300E CD44 CD55 CD9 CDA CDC37L1 CDC42EP1 CDC42EP3 CDC6 CDKN2AIP CDV3 CDYL CEBPG CELF6 CEMIP CENPO CENPQ CEP112 CEP89 CES1 CHAC1 CHD7 CHGA CHIC2
CHMP1B CHMP5 CHRAC1 CHRNA9 CHST11 CLCF1 CLDN23 CLDN7 CLEC1B CLIC4 CLN8 CLRN1 CLSTN1 CNOT7 COA8 COL13A1 COL1A1 COL6A1 COL7A1 COMMD5 COPS5 CORO6 COX19 COX6C CPEB2
CPEB4 CPNE3 CPSF1 CRCP CREB5 CREBRF CRHR2 CSGALNACT1 CSGALNACT2 CSNK1A1 CSNK1D CSPP1 CSRNP1 CSRNP2 CSRP1 CTSB CTTNBP2 CXADR CXCL5 CXCL8 CYFIP1 CYLD CYP26B1 CYP27B1 CYP4F11
CYP7A1 CYRIB CYTH1 DAND5 DAPK3 DAPP1 DBN1 DBR1 DCAF13 DCAF4 DCAF4L1 DCLRE1B DCLRE1C DCP1A DCTN6 DCUN1D2 DDA1 DDAH2 DDHD2 DDIT3 DDN DDR1 DEK DENND2C DENND3
DERL1 DGKH DIP2C DMAC1 DMTF1 DNAH8 DNAJB2 DNAJB5 DNAJB9 DOK3 DONSON DORIP1 DPH3 DPY19L4 DRC10 DSCAM DSTYK DTL DTNBP1 DUSP10 DUSP12 DUSP16 DUSP22 DUSP3 DUSP4
DUSP8 DUXA E2F1 E2F3 E2F7 EAF1 EBAG9 ECI2 ECM2 EDN1 EEF1D EEF1E1 EFNA1 EFR3A EGR3 EGR4 EIF1 EIF1AD EIF2S1 EIF3E EIF3H EIF4EBP1 EIF5 ELF4 ELL2
ELOC ELP3 EMC2 EMC7 ENDOU ENY2 EP300 EPPK1 EREG ERFE ERI1 ERICH1 ERLIN2 ERRFI1 ETS1 ETS2 ETV3 EXO1 EXOC2 EXOC8 EXOSC4 EXT1 F2RL1 FAAP24 FABP5
FAM107B FAM110C FAM184A FAM219A FAM53C FAM76B FAM78B FAM89A FAM8A1 FAM91A1 FARS2 FBXL12 FBXL3 FBXO10 FBXO25 FBXO30 FBXO32 FBXO41 FBXO43 FBXO45 FBXO48 FBXO8 FEM1B FEM1C FERMT2
FGF9 FGFR1 FGL1 FHL2 FLCN FNTA FOSL1 FOSL2 FOXA1 FOXC1 FOXF2 FOXJ2 FRS2 FSBP FSD1L FSIP1 FUOM FUT1 FXR2 FYB1 FZD6 FZD7 GABARAPL1 GABRA2 GADD45A
GADD45B GALNT9 GAN GATA6 GCC1 GCNT2 GCNT3 GDA GDAP1L1 GFOD1 GFPT2 GFUS GGH GGNBP2 GGPS1 GIMAP8 GINS4 GJD3 GMNN GNA13 GNAT2 GOLGA7 GOLGA7B GOLGA8B GOLGA8R
GOLT1B GON7 GOSR1 GPAT4 GPATCH2L GPR25 GPX4 GRB10 GRB7 GRID1 GRK6 GRPEL1 GRPEL2 GTF2E2 GTPBP10 H1-0 H1-10 H1-6 H2AC25 H2BC21 H2BC4 HAPSTR1 HAUS2 HAUS6 HBEGF
HBP1 HDAC5 HECA HEPHL1 HERPUD1 HERPUD2 HEY1 HGSNAT HIF1A HINT3 HIVEP1 HLA-E HMCN1 HOMER2 HOOK3 HOXC9 HSD17B2 HSF1 HSPA13 HSPA2 HSPA5 HSPB3 ID4 IER2 IER3
IER5 IFRD1 IL11 IL1A IL1B IL32 IMPA1 INAVA ING1 ING3 INHBA INHBC INO80D INSR INTS10 INTS12 INTS8 INTU IPMK IQCF1 IQGAP1 IRAK2 IRF2BP2 IRF6 IRGQ
IRX4 ITGB3 ITGB8 ITPKC ITPRID2 ITPRIP JAG1 JARID2 JMJD6 JOSD1 JRKL JUN JUND KAT6A KCMF1 KCNJ12 KCTD10 KCTD11 KCTD21 KCTD5 KCTD9 KDM1B KDM6B KDM7A KHDRBS3
KIAA0232 KICS2 KIF13A KIF13B KIF1B KIF21B KIF26A KIR2DL5B KLF10 KLF3 KLF4 KLF5 KLF6 KLF7 KLHDC7B KLHL21 KLHL24 KLHL28 KLHL3 KLK13 KLRC2 KMT5A KMT5B KRABD5 KRCC1
KRT34 KRT75 KRT79 KYNU L1CAM LARGE2 LATS1 LDAF1 LEPROTL1 LGALS12 LIF LIMS2 LIN54 LIN9 LMLN LMO4 LMTK3 LONP1 LONRF1 LPAR2 LRATD2 LRIF1 LRP12 LRRC14 LRRC8E
LRRFIP1 LSM1 LSM11 LTO1 LURAP1L LYPLA1 LYRM4 LYSMD3 MACF1 MACIR MAF1 MAFF MAFG MAFK MAK16 MAL2 MAP10 MAP1B MAP1LC3B MAP3K14 MAPK15 MARCKSL1 MARK1 MASTL MATCAP2
MCF2 MCM4 MCPH1 MCUR1 MED10 MED13 MED17 MED30 MEF2A METRNL MEX3B MEX3C MEX3D MFAP2 MFHAS1 MFSD12 MIER3 MIS12 MKRN2 MLC1 MMP14 MMP28 MOAP1 MPO MPP7
MRPL13 MRPL15 MRPS17 MRPS18B MSN MTBP MTDH MTFR1 MTFR2 MTHFD2 MTMR11 MTMR9 MTO1 MTSS1 MTURN MTUS1 MTX3 MXD1 MYEF2 MYLIP MYLK4 MYO5A MYSM1 MYT1 N4BP3
NABP1 NAGS NALF2 NAPG NATD1 NCF2 NCK2 NCOA4 NCOA7 NDEL1 NDUFB9 NECAP2 NEDD9 NEMP1 NFE2L2 NFIL3 NFKBIL1 NFX1 NHSL2 NIP7 NIPA1 NIPAL4 NKX3-1 NLRP10 NLRP3
NOCT NOL7 NOP10 NOSIP NPAS2 NRIP1 NSD3 NSMAF NSMCE2 NSMCE3 NSUN4 NT5C2 NTAQ1 NTN1 NTN4 NUDCD1 NUDCD3 NUDT19 NUP153 OCLN ODF2L OGA OPLAH OPTN OR10S1
OR2H2 ORC6 OSGIN1 OSGIN2 OTUD1 OTUD6B OTUD7B OXR1 P3H3 PABPC1 PACC1 PAFAH1B1 PAK1IP1 PANK2 PANK3 PARVB PCBD2 PCF11 PCGF1 PCK2 PCM1 PCSK1 PDCD4 PDCD6IP PDE10A
PDE3B PDE7A PDRG1 PEA15 PELI1 PELI2 PELO PEX10 PGA4 PGM2L1 PHF13 PHF20L1 PHLDA1 PIGA PIKFYVE PILRA PINK1 PINX1 PIP5K1A PIP5K1C PITPNB PLAUR PLCB1 PLEKHF2 PLEKHM3
PLEKHO1 PLPBP PLPP6 PLPP7 PMAIP1 PNPLA8 PNRC1 POLR1E POLR2K POLR3C POLR3D POMK PPAN-P2RY11 PPARGC1A PPFIBP1 PPIF PPM1E PPP1R10 PPP1R15A PPP1R15B PPP1R16A PPP1R18 PPP1R3B PPP2CA PPP2CB
PPP2R2A PPP3CC PRDM2 PRELID3A PRG2 PRKAB1 PRKDC PRLR PRPF4 PRPF40A PRRG4 PRX PSEN1 PSMC3IP PSMG4 PSTPIP2 PTDSS1 PTGES3L-AARSD1 PTGR1 PTGS2 PTHLH PTPN21 PTPRD PUF60 PURB
PXDC1 PXK PYDC1 QSOX2 R3HCC1 R3HCC1L R3HDM4 RAB11FIP1 RAB18 RAB21 RAB22A RAB27B RAB2A RAB31 RAB33B RAB4A-AS1 RAB5A RABIF RAD21 RALA RANBP9 RAP2A RASGEF1B RASSF1 RASSF9
RB1CC1 RBM18 RC3H2 RCAN3 RDH10 RECQL4 REEP4 RELA REXO2 RFLNB RGS20 RHBDL1 RHOB RIMOC1 RIOK1 RIOK2 RIOK3 RIPK1 RIPK2 RMDN1 RNASE7 RNASEH2A RND3 RNF114 RNF139
RNF14 RNF144B RNF19A RNF19B RNF223 RNF34 RNF44 RNF6 ROS1 RPL30 RPL39L RPL7 RPL8 RPP40 RPS20 RRAD RRAGC RRN3 RUNX1 RUSC2 S100A3 S100A4 S100PBP S1PR3 S1PR5
SACK1A SACK1B SACK1H SAMSN1 SARAF SATB1 SBDS SCAND3 SCRIB SDC4 SDCBP SDE2 SDR16C5 SEC63 SELENOS SELPLG SEMA4C SEMA7A SENP5 SEPSECS SERINC1 SERPINB1 SERPINB2 SERPINB6 SERPINE1
SERTAD1 SESN2 SETDB2 SETX SH3PXD2B SH3TC1 SHARPIN SHISAL1 SIAH2 SIRT1 SIRT5 SIX2 SLBP SLC10A6 SLC15A3 SLC1A4 SLC22A23 SLC25A25 SLC25A32 SLC25A37 SLC27A6 SLC29A1 SLC2A1 SLC30A1 SLC35A2
SLC35B3 SLC38A1 SLC38A2 SLC38A3 SLC39A14 SLC52A2 SLC6A9 SLC7A1 SLC7A11 SLC9C1 SLC9D1 SLCO2A1 SLFN5 SLK SLURP1 SMAD3 SMARCA1 SMCR8 SMG1 SMG5 SMIM12 SMIM13 SMIM29 SMOX SMURF1
SNAI1 SNAI2 SNAP29 SNAPC1 SNAPC5 SNIP1 SNORC SNRK SNRNP48 SNX16 SOCS6 SOD2 SORBS3 SOS2 SOWAHC SOX2 SOX4 SPAG9 SPANXA2 SPANXD SPANXN1 SPATA31A6 SPINK7 SPSB1 SPTY2D1
SQOR SQSTM1 SREK1IP1 SRXN1 SSR1 ST3GAL5 ST6GALNAC2 ST6GALNAC5 STC2 STEAP4 STK17A STK38L STN1 STON2 STX2 SUN3 SUSD6 SYT1 SYT14 TAF2 TAF7 TAF9 TATDN1 TBC1D31 TBC1D7
TBKBP1 TBL1XR1 TBX2 TCEA1 TEKTIP1 TENM2 TES TEX12 TEX19 TFB2M TGFBR1 TGM4 THBS2 TICAM1 TJP1 TLK2 TM2D2 TM4SF1 TM4SF19 TMED2 TMED7-TICAM2 TMEM132A TMEM14B TMEM14C TMEM176B
TMEM216 TMEM65 TMPRSS12 TMSB4X TNFAIP1 TNFRSF10A TNFRSF10B TNIP3 TNKS TNNT1 TOB2 TOP1MT TOX4 TP53INP2 TPD52 TPM1 TPRG1 TRAF3 TRAF3IP3 TRAF6 TRAM1 TRIB3 TRIM23 TRIM27 TRIM35
TRIM36 TRIM39 TRIML2 TRIQK TRMT61A TRPS1 TRPV3 TSC22D2 TSLP TSNARE1 TSTD2 TTC17 TUBB2A TUBB3 TUFT1 TULP3 TXLNA TXN2 TXNDC5 TXNL4B TXNRD1 UBALD2 UBAP1 UBASH3B UBC
UBE2H UBE2V2 UBE2W UBE3A UBIAD1 UBL3 UBR5 UCN2 UFM1 ULK1 UNC13D UPP1 USP11 USP36 USP42 USP48 USP49 USP53 UTP23 UTP25 UTP6 VAT1 VCPIP1 VDAC2 VEGFA
VEGFD VGLL3 VIRMA VNN1 VPS13B VPS35 VPS37A VPS37B VPS4B WASHC5 WDR45B WDR47 WHAMM WNK2 WNT9A WRN WRNIP1 WT1 WTAP WWP1 XBP1 XPO7 YARS2 YIPF5 YPEL5
YRDC YTHDF3 YWHAG YWHAZ ZBED11 ZBED4 ZBTB10 ZBTB21 ZBTB35 ZBTB41 ZBTB43 ZBTB46 ZBTB6 ZBTB8A ZC2HC1A ZC3H12A ZC3H12C ZC3H3 ZC3H4 ZC3H6 ZC3H8 ZDHHC18 ZFAND1 ZFAND2A ZFAND3
ZFAND5 ZFP30 ZFP36 ZFP41 ZFPM2 ZFTA ZFTRAF1 ZFYVE19 ZIM3 ZKSCAN1 ZKSCAN2 ZKSCAN3 ZMYM5 ZMYM6 ZNF12 ZNF134 ZNF136 ZNF140 ZNF16 ZNF160 ZNF165 ZNF181 ZNF189 ZNF200 ZNF217
ZNF222 ZNF223 ZNF226 ZNF234 ZNF24 ZNF250 ZNF251 ZNF253 ZNF254 ZNF256 ZNF26 ZNF268 ZNF274 ZNF28 ZNF282 ZNF283 ZNF296 ZNF304 ZNF317 ZNF319 ZNF350 ZNF354A ZNF354B ZNF416 ZNF419
ZNF420 ZNF425 ZNF426 ZNF44 ZNF449 ZNF45 ZNF460 ZNF461 ZNF473 ZNF510 ZNF518A ZNF529 ZNF530 ZNF548 ZNF549 ZNF550 ZNF551 ZNF555 ZNF558 ZNF559 ZNF561 ZNF562 ZNF567 ZNF570 ZNF571
ZNF574 ZNF585A ZNF596 ZNF600 ZNF606 ZNF607 ZNF614 ZNF616 ZNF621 ZNF623 ZNF646 ZNF669 ZNF670 ZNF696 ZNF697 ZNF699 ZNF7 ZNF701 ZNF703 ZNF704 ZNF706 ZNF707 ZNF711 ZNF726 ZNF736
ZNF738 ZNF746 ZNF749 ZNF75A ZNF761 ZNF765 ZNF766 ZNF770 ZNF773 ZNF776 ZNF778 ZNF790 ZNF791 ZNF800 ZNF805 ZNF813 ZNF829 ZNF84 ZNF841 ZNF845 ZNF850 ZNF875 ZNF888 ZNF93 ZP4
ZSCAN12 ZSCAN21 ZSWIM4 ZUP1 ZXDB

Decreased expression (1182):
CCNF, TYMS, HSPG2, GCNT1, RASSF3, WLS, BTN3A2, BAD, TTLL4, XYLB, MAN2A1, CPPED1, ERAP2, IGSF9, STT3B, AKT2, ATP6V0E2, PDLIM2, ACADSB, SLC25A15, CAND1, MED16, PHC1, SYNE1, LMBR1,
CMBL, SYPL1, LONP2, RAMP1, AGFG2, JMJD8, DDAH1, TNNI2, CNOT6L, CTSF, ASPM, ALG6, EDEM3, GNE, EHMT2, LAMA1, PROSER2, FNDC10, ATP6V1A, CLDN3, SARS2, PIK3R1, PPM1F, EP400, SIMC1,
SLC16A5, ZNF302, LRP5, PGAP6, AP1S3, BTN3A3, TMPO, SORT1, CLPB, TBC1D9B, ZBTB20, USO1, ELOVL6, MDM2, SPG7, HNRNPH1, UNC93B1, DYSF, G3BP2, PTTG1IP, MAPKAPK3, FBLN1, SALL2, HSPA4L, MBD5,
NAV1, PLA2G4A, QDPR, KYAT3, LRRC61, SFXN5, MRPL12, GEMIN4, ATP13A3, PTMS, URB2, GLRB, SLC18B1, SHPRH, LRBA, PDCD6, EDA2R, SYTL2, TOMM22, PLXNA1, ADCY9, PREB, AKAP1, TARBP1, DPY19L3,
FBXW7, RFX7, RBM47, SLC39A8, SIPA1L3, GASK1B, ABCA3, TRIAP1, ALG3, TFAP4, COG6, GOLM2, NRDC, TIGD2, CNNM3, MANSC1, MYH10, PLEKHH1, ALDH1L1, ARFGEF3, PID1, TFCP2L1, LIX1L, TMEM138, FDPS,
PHKB, TRIP12, MRPL34, ITPK1, SLC37A1, ANKRD52, CTIF, MRPL41, RAD51C, HPRT1, SP100, BCL2L1, SLC25A44, DDX56, KPNA2, PRKAG2, SPC24, UFC1, CDC5L, SLC27A2, GATM, ZNF652, ADARB1, SLC43A3, SLC25A1,
MXRA7, GLIS2, IFIT5, PPARGC1B, PSRC1, USP5, TSPAN4, YLPM1, RAB3A, BAX, C1GALT1C1, TOP2A, TUBGCP6, TXNDC15, KCNQ3, CLEC16A, CCNYL1, CDC20, VPS16, CCDC169-SOHLH2, SETD1A, JPH2, GUSB, TSLIG3A, GNB5,
NCAPD2, POMGNT1, NDFIP2, ESYT3, KIF20B, TACC3, FPGT, DOK7, IDE, PATZ1, ANKRD13D, PEG10, NPIPB2, MAPK8IP3, TOMM40L, NPPC, TMEM126B, TARS2, SUCLG2, PER3, CERS6, CITED4, CKLF, SUCO, ANKRD2,
GNAI2, HMGA2, CHTF18, SAPCD2, ARAF, RBM26, ARRDC1, MATCAP1, COBL, UMAD1, EFEMP1, MOK, CC2D1B, TMEM97, FBXO9, GREB1L, GTF3C2, HPCAL1, EPB41L4A, LIMK1, SYMPK, SCMH1, COX7C, SUOX, NPC2,
EIF2D, MLH1, MORF4L2, P3H1, ASB13, WDR35, PRKD1, PHTF1, IFNAR1, SPAG5, PSPC1, ADAMTS7, TMF1, ARL9, MIDEAS, EHMT1, HMBS, MRPS21, PHF6, KMT2C, XXYLT1, SPEF2, FNDC3B, ZMAT3, VPS13A,
ARHGAP35, C1RL, ANXA11, SEC14L3, MBTPS1, DNAJC13, TMEM144, RRM2B, IL22RA1, LDLRAD3, CADM1, PRDM6, SEPTIN9, PSD4, SNU13, TENM4, CCL28, ARAP1, GALNT10, FMN1, RBBP9, TSTD1, SCNN1G, EVA1C, PDE4DIP,
CTNNA1, MAP4K3, MIS18BP1, HOXA11, PAQR7, TREML4, RTN1, AVPI1, PHACTR3, AARS2, RAB17, SLC16A14, SLC7A2, SEMA3F, WDR77, SLC38A12, RBM14-RBM4, CCND2, FBXO22, DNAJB12, ANXA6, STAT6, SEMA4F, NUP210, XDH,
SATB2, DEAF1, ECHDC3, MAGI3, CCNA2, ZNHIT2, PRRC2A, GNG10, PFKM, COL4A1, MATR3, PIGK, TEX9, LRIG1, PRUNE2, RNF167, TTC5, STXBP1, ADSS2, EIF4E2, DHX30, APLP2, SCCPDH, ARMC6, PDK3,
OSBPL3, GLS2, LYSMD2, ASAP2, AP5S1, RAVER1, DENND2B, SLC12A2, ARHGDIA, RPL23A, GTF3A, CNN3, POGK, NAV2, RPS6KA4, CREB3L2, ENG, ZFYVE9, BTN3A1, THEM4, NPEPPS, SLC16A7, USP4, PLAGL1, FOXO1,
SLC6A17, LRCH2, MLF2, MPRIP, RIN1, GAK, SAMHD1, TRIM22, HNRNPF, LGALS3BP, DDB2, COMMD4, LAMC1, EI24, EIF4EBP2, MYO9B, ZNF219, FLOT2, FAM171B, SMPDL3B, TAX1BP3, SEC23IP, SLC25A18, SLC5A4, AURKAIP1,
LBR, EIF2B2, ABCG4, DCXR, ICAM5, VWA5A, KIAA1671, KDELR2, GK5, EPB41L2, TSPYL1, GNPDA1, MCRS1, CREB3L4, KIF18B, CCND1, CLCN4, TM7SF2, DDHD1, LOXL3, UPF3A, DENND2D, SLC29A2, RANGAP1, PIGM,
ZNF239, SNX5, SLC25A21, CRIM1, LTBR, TMEM101, HNRNPUL1, COG2, NINJ1, RNPEP, CDIP1, RTEL1, ADAP1, TGFBR3, RGS12, MVD, RPL10A, CLYBL, NBEAL1, RIMKLB, C2CD2, ECHDC2, SPATA18, PRR15L, ZBED5,
POLR2H, PLOD2, ANKRD36, TMEM9B, AP1M2, DKK1, CYB561, ERCC5, DUSP5, NUDT9, MUSK, MPHOSPH9, MINK1, TASOR, KIF7, TTC3, PET117, XPC, EXT2, OSTM1, PYGL, ALDH3A2, RSPRY1, ZNF783, SREBF2,
PLEKHG2, LIMD1, EEF2K, SCAMP2, ABCC3, GSR, FDXR, ARHGEF28, KIF20A, ANPEP, CHST3, PDE4D, RBMS3, SCRN1, GNS, SLCO4A1, MCOLN2, KRT8, ARAP3, CYP2U1, SHKBP1, TROAP, KCNAB2, NRSN2, U2AF2,
ZC3H7B, MAPRE3, MAGED1, MSRB3, CLASP2, ACLY, PDPR, C5orf15, TNRC6B, EPS8L2, FAT4, GATA3, GAS1, POLR3H, APEH, ANKFY1, PDE6D, PPP2R1B, CCND3, WDR7, GNB4, VPS13C, ADAR, DAG1, MPZL2,
MKLN1, CCDC32, GMPR2, RNF103-CHMP3, EPN3, LRRC18, EED, RPUSD1, ALDH1B1, KRT7, ATP6V1E2, TRMT2A, ADGRG6, DHX57, WRAP53, ANKRD36B, SFI1, SEL1L3, CENATAC, TP53, SNTB1, TOP1, CPT1A, LIMCH1, SYDE1,
LMNB1, MOGAT2, ASCC3, PIAS2, ACSS2, MGAT5, PLXDC2, SRRT, CBX6, PRMT6, DAZAP1, ANGPTL4, STAT1, BIN1, AGAP6, SESN1, PNMA8A, PHLPP1, AKAP12, TGFBRAP1, SH3YL1, MINDY1, SACK1D, XRCC5, CTDSPL,
PPIL1, ZMYM3, MKI67, SH3TC2, ARHGAP9, GAD1, HLA-B, MEGF6, PIK3R3, PLXNA2, TRIM28, SLC26A2, GALNT11, RAB11FIP3, TTC12, TRERF1, PLEKHG3, ZNF618, UHMK1, GTSE1, LCE1B, NCKIPSD, LYRM1, PTGES2, SMAP2,
ZNF780B, ASPNAT, STRIP2, SLC25A10, PRKD2, EXTL2, EMP1, TMEM50B, LPCAT3, PPP1R9B, COBLL1, ERGIC2, VCAN, GCN1, SORL1, TMEM223, HDAC7, CHFR, HTATIP2, RPS27L, BACE2, SLC25A12, SIGMAR1, COCH, KCTD17,
CD40, SLC68A1, IPO8, CAPN15, SLC44A1, PCNT, ZNF518B, UHRF1, MMP1, BST2, SYNJ2, SMARCD2, PBX3, TOR3A, LDOC1, HADH, SIPA1L1, ID1, PDIA4, FANCA, TMEM168, SLC16A6, STK36, DLG5, SERPINA2,
HNRNPU, PRCC, TM7SF3, NT5DC1, P3H2, GLDC, RANBP6, FBN2, ZNF692, CENPM, DCAF7, PALS1, CHST10, TPR, NKX2-5, AP3B2, HEATR5A, SPRY2, SELENBP1, CD27, LAPTM4B, TRIM44, GPR176, HLA-C, TMT1A,
PITRM1, WWC3, RABEP2, COTL1, UBTD1, RERG, PTPN18, LPIN3, UBE2D4, PABPC1L, HERC5, SFXN2, PRPS2, KRT81, FUCA1, TUBG2, NCAPD3, PTK7, TMEFF2, CGREF1, CNPY3, GEMIN6, STK32A, WWP2, ARK2C,
PIK3C2B, TELO2, SCNN1A, TUNAR, AADAT, PIF1, NAGA, ZNF407, NIN, HMGN2, SRRM2, KRI1, SLC20A1, TBC1D2, GLB1L2, DUOX1, ZDHHC23, SH3PXD2A, HSD17B4, MYZAP, M6PR, EVL, HFE, OGDH, CCBE1,
TMX4, GOLIM4, ZNF608, MRPS26, MCUB, SMIM44, ERCC6L, TXNDC11, RPP25L, TPCN2, IFI44L, RTN3, NOP56, GOLGA8A, ATP5MG, SVEP1, B3GALNT1, LYPLA2, B4GAT1, CENPF, KLHL29, SLC5A6, GPR87, ZBTB12, SSR2,
PTGFRN, ESRP2, CORO1B, SUMO4, AASS, TACR1, FOXN3, TM9SF4, EID1, FBXL4, ZNF737, COASY, PBX2, GLYAT, LAMA5, POLH, MRPL17, TNPO2, PRDX5, WEE1, GTPBP6, FIG4, ZNF502, CYBRD1, SMARCA2,
P4HB, ABI2, CROT, SLX4, PPA2, RSBN1L, PIDD1, SMARCAL1, G2E3, AHI1, RIC1, CAPRIN2, JAG2, EVI5L, IFI6, ZNF488, CTR9, ZFYVE16, PRKAR1B, PROM1, MEIS2, APOBEC3C, SELENOT, SOX12, HERC1,
ACAP2, GOLM1, MEST, RAET1E, BIRC6, ZNF75D, ACOD1, DICER1, KIFC1, STIM2, SNX29, MAP3K1, IVD, ANO10, PAPSS1, WNT7A, RFX2, TBC1D30, RTN4, KATNIP, CFH, AGPAT3, MAP9, CDCA3, PGAP4,
PLS1, TTC22, BDKRB2, AGO1, SCPEP1, NSMCE4A, GOT2, MED11, LHX1, NUCB2, MADD, GYS1, RANBP17, P4HTM, ZNF300, RPRD2, TFPI2, PAF1, PSCA, BCL9L, NKX1-2, MAN1A2, TRIM14, PCDH20, NPL,
ITGB2, MOCS1, PGAM4, IGFBP6, HDGFL3, CTDSP1, GRAMD2A, CAPRIN1, ADI1, PODXL, ALDH1A3, GCDH, DNMBP, PNPO, SLC25A35, CXCL16, EFNA4, ANKRD18A, MARS2, SEC61A1, RPS26, DPYSL3, STK39, NETO2, SLFN12,
SNX2, CLCN3, HDHD5, CEP250, MCIDAS, PPT1, ST6GAL2, HSDL2, MTMR1, STRADA, TMEM183A, DHX9, PDSS1, ERVMER34-1, UXT, FUCA2, SLC8A1, LRRC1, SPIN4, ITM2C, ARHGEF7, PKN1, HS6ST2, SH3GLB2, SYNRG,
BDH1, BRD3OS, SHC1, GULP1, SDHD, GIPC1, TLR3, COQ8B, ZBTB16, SNCA, ABLIM3, LASP1, TIMELESS, COA4, EIF4G3, FADS2, TMEM63A, NCOA1, ACCS, TYK2, MLKL, COPS7A, RABL6, STEAP3, SH2D3A,
UTRN, AXL, WDFY1, TACC2, PROS1, PLCD3, RTL8B, OAS3, YDJC, TNRC6A, ZBTB38, PDGFA, FAM20B, PGM2, PREPL, SUMF2, LHFPL5, TBC1D2B, ASB8, TRIM5, ZNF195, SH3D19, MBNL1, GGT7, NCKAP5L,
ATP5MC3, REEP1, ANXA8L1, CADPS2, CXXC5, PANK1, SRBD1, TIMP3, BNIP3, PARP1, FJX1, CHORDC1, ARHGAP18, SPPL2A, AKAP11, LCE1E, TMTC4, ST6GALNAC4, TRABD2A, CDC50A, MRFAP1, ITPKB, SLC22A4, MICA, CARNMT1,
FIGN, PGM1, ROGDI, PI4KA, CLIC2, MBNL3, FAM111A, UBTF, RARA, CDK5RAP2, EML4, ACTR1B, PLEKHA2, SFMBT1, OXCT1, AP1S1, ZNF638, DOLK, NUMA1, UBAP2L, UNC13B, CALR, OXA1L, UXS1, AGPAT1,
SSX2IP, TMEM139, KEL, ISCU, ASXL1, POLR3B, GALT, PDIA6, IKZF2, ESPL1, PRSS21, GPR27, HJURP, SRGAP2, ADIPOR1, PFAS, SLC41A1, STAMBPL1, CLMB, NR2F2, TMC5, C20orf96, HOXA10, HMGN5, MFAP3L,
HNRNPA1, VARS2, ARL2BP, PPP1R3C, NNT, EML3, GNPTAB, TMEM106C, HLA-A, BMPR1A, PIP4K2B, CAVIN2, TCEAL8, SLIT2, ZNF462, FGF13, CSTF1, APCDD1, KANK1, PLLP, RAC2, G3BP1, PIGN, MTA2, DENND4A,
PTCHD4, NONO, NDRG3, ALDH16A1, BICC1, ALDH3B1, XYLT2, HDAC2, EOGT, CCT3, THUMPD2, EIF4G1, SEC24C, MANEAL, GLG1, DTX3, PLEKHA7, VDR, PIGS, RPL22L1, HAUS4, FAM120A, MELTF, VANGL1, C21orf58,
JADE2, STARD8, LTBP3, CLIP2, FUT8, ABCC10, PKIA, MGST2, KBTBD6, PTAFR, ADORA1, ABCC5, POLD2, ATXN7L2, CCDC51, SPESP1, ZMAT2, BLVRA, ERG28, BIVM, KIAA0319L, CABIN1, PPIL2, SHROOM2, DYNC2H1,
AZU1, PLPP2, CDC42BPA, SMYD2, MTCL2, HS6ST1, PLAAT3, DNAJC10, NCR3LG1, PODXL2, PORCN, MPDU1, EMB, NELFCD, STARD7, FHOD1, C1orf21, ASH1L, SCGB1D1, WDR81, TNS2, CALM3, SASH1, PELP1, NHERF1,
PRDX3, ILDR2, INPP5D, GBE1, TJP2, MRM1, CYFIP2, WDR6, RIOX1, SERPINA5, EPB41L1, ATP5MC1, TUBGCP4, HSD17B12, BCKDHB, CCNG1, CTSH, LRRC8D, HOXA5, NAP1L5, ZHX3, MRPL9, ARHGEF17, SLC19A1, SLC9A7,
ZNF362, KIF3B, ERLIN1, NF2, UGGT2, PI15, CCDC144A, PILRB, DHCR24, TFCP2, TP53I3, LRPAP1, PIGO, NSDHL, NDUFS3, DTX4, MAPRE2, P2RY2, FOXRED2, PHLDB1, SPARC, NEK6, FKBP5, HLTF, APAF1,
CCNJL, ZNF544, ADARB2, COQ9, DBF4, CD320, DCBLD1, TSPAN3, PXDN, SYBU, CYP4V2, NFIX, MTG1, SYT8, ST6GAL1, ABCA7, THBD, BRD8, IREB2, AKT1, GSTZ1, FAM217B, MED12, KNL1, INCENP,
PHF19, FASN, TRIM2, AGRN, SLC16A3, NCSTN, ZNF22

Study: GSE171572
Link: https://rummageo.com/term-search?q=GSE171572
